# Glycyrrhizic acid_LOX-IMVI

Organism: Homo sapiens
Source: Harmonizome dataset Tahoe Therapeutics Tahoe 100M Perturbation Atlas
Set type: drug perturbation
Association: gene-drug perturbation associations by differential expression of gene following drug perturbation
Measurement: gene expression by RNA-seq

Glycyrrhizic acid perturbation in LOX-IMVI cell line (Tahoe Therapeutics)

Increased expression (100):
- GAPDH (glyceraldehyde-3-phosphate dehydrogenase)
- NUP58 (nucleoporin 58)
- ADAM9 (ADAM metallopeptidase domain 9)
- MCTP1 (multiple C2 and transmembrane domain containing 1)
- ERO1A (endoplasmic reticulum oxidoreductase 1 alpha)
- EPB41L2 (erythrocyte membrane protein band 4.1 like 2)
- ZNF292 (zinc finger protein 292)
- FLNA (filamin A)
- PABPC1 (poly(A) binding protein cytoplasmic 1)
- PKM (pyruvate kinase M1/2)
- SLC2A3 (solute carrier family 2 member 3)
- SPAG9 (sperm associated antigen 9)
- TSC22D2 (TSC22 domain family member 2)
- EEF2 (eukaryotic translation elongation factor 2)
- RTN4 (reticulon 4)
- UGCG (UDP-glucose ceramide glucosyltransferase)
- HELZ (helicase with zinc finger)
- PPP3CA (protein phosphatase 3 catalytic subunit alpha)
- ELL2 (elongation factor for RNA polymerase II 2)
- GLS2 (glutaminase 2)
- PSMD14 (proteasome 26S subunit, non-ATPase 14)
- EEF1A1 (eukaryotic translation elongation factor 1 alpha 1)
- WAC (WW domain containing adaptor with coiled-coil)
- MYH9 (myosin heavy chain 9)
- RYBP (RING1 and YY1 binding protein)
- NAMPT (nicotinamide phosphoribosyltransferase)
- RBM39 (RNA binding motif protein 39)
- ATP13A3 (ATPase 13A3)
- EEF1G (eukaryotic translation elongation factor 1 gamma)
- CCNL1 (cyclin L1)
- BTAF1 (B-TFIID TATA-box binding protein associated factor 1)
- PGK1 (phosphoglycerate kinase 1)
- EGLN1 (egl-9 family hypoxia inducible factor 1)
- NDRG1 (N-myc downstream regulated 1)
- RLF (RLF zinc finger)
- NCKAP1 (NCK associated protein 1)
- ZNF207 (zinc finger protein 207)
- HSPA8 (heat shock protein family A (Hsp70) member 8)
- LDHA (lactate dehydrogenase A)
- HOOK2 (hook microtubule tethering protein 2)
- ARID1A (AT-rich interaction domain 1A)
- UBA6 (ubiquitin like modifier activating enzyme 6)
- UBR5 (ubiquitin protein ligase E3 component n-recognin 5)
- OGT (O-linked N-acetylglucosamine (GlcNAc) transferase)
- LOC112694756 (uncharaterized LOC112694756)
- DTNA (dystrobrevin alpha)
- MALT1 (MALT1 paracaspase)
- TFRC (transferrin receptor)
- BRD2 (bromodomain containing 2)
- PHIP (PHIP subunit of CUL4-Ring ligase complex)
- POLR2A (RNA polymerase II subunit A)
- PSME4 (proteasome activator subunit 4)
- KMT2E (lysine methyltransferase 2E (inactive))
- RNF145 (ring finger protein 145)
- CYRIB (CYFIP related Rac1 interactor B)
- CDC73 (cell division cycle 73)
- VEZT (vezatin, adherens junctions transmembrane protein)
- TRA2A (transformer 2 alpha homolog)
- WDR43 (WD repeat domain 43)
- YTHDF3 (YTH N6-methyladenosine RNA binding protein F3)
- UAP1 (UDP-N-acetylglucosamine pyrophosphorylase 1)
- QKI (QKI, KH domain containing RNA binding)
- RAB8B (RAB8B, member RAS oncogene family)
- STRN3 (striatin 3)
- PNISR (PNN interacting serine and arginine rich protein)
- USP3 (ubiquitin specific peptidase 3)
- MYC (MYC proto-oncogene, bHLH transcription factor)
- DHX15 (DEAH-box helicase 15)
- RBM33 (RNA binding motif protein 33)
- NUP153 (nucleoporin 153)
- ACTR3 (actin related protein 3)
- CORO1C (coronin 1C)
- CITED2 (Cbp/p300 interacting transactivator with ED-rich tail 2)
- CRIM1 (cysteine rich transmembrane BMP regulator 1)
- SREK1 (splicing regulatory glutamic acid and lysine rich protein 1)
- OSBPL9 (oxysterol binding protein like 9)
- CNOT1 (CCR4-NOT transcription complex subunit 1)
- PICALM (phosphatidylinositol binding clathrin assembly protein)
- OLA1 (Obg like ATPase 1)
- CHD1 (chromodomain helicase DNA binding protein 1)
- CUL3 (cullin 3)
- APLP2 (amyloid beta precursor like protein 2)
- MARCHF6 (membrane associated ring-CH-type finger 6)
- FUBP1 (far upstream element binding protein 1)
- ZMYM2 (zinc finger MYM-type containing 2)
- KHDRBS3 (KH RNA binding domain containing, signal transduction associated 3)
- KLF7 (KLF transcription factor 7)
- FXR1 (FMR1 autosomal homolog 1)
- KDM3A (lysine demethylase 3A)
- PRPF8 (pre-mRNA processing factor 8)
- TRA2B (transformer 2 beta homolog)
- HSP90AB1 (heat shock protein 90 alpha family class B member 1)
- PUM2 (pumilio RNA binding family member 2)
- DYRK1A (dual specificity tyrosine phosphorylation regulated kinase 1A)
- MSN (moesin)
- NEK7 (NIMA related kinase 7)
- P4HA1 (prolyl 4-hydroxylase subunit alpha 1)
- CCN2 (cellular communication network factor 2)
- TFG (trafficking from ER to golgi regulator)
- RPL4 (ribosomal protein L4)

Decreased expression (100):
- VIM (vimentin)
- AKAP12 (A-kinase anchoring protein 12)
- TMSB10 (thymosin beta 10)
- PRKG1 (protein kinase cGMP-dependent 1)
- ADAMTS6 (ADAM metallopeptidase with thrombospondin type 1 motif 6)
- SAMD3 (sterile alpha motif domain containing 3)
- EFNA5 (ephrin A5)
- PHACTR1 (phosphatase and actin regulator 1)
- MMP12 (matrix metallopeptidase 12)
- PTMA (prothymosin alpha)
- RPS6 (ribosomal protein S6)
- SLC8A1 (solute carrier family 8 member A1)
- AHNAK (AHNAK nucleoprotein)
- TPT1 (tumor protein, translationally-controlled 1)
- NTM (neurotrimin)
- PTCHD4 (patched domain containing 4)
- PLEKHA5 (pleckstrin homology domain containing A5)
- LSAMP (limbic system associated membrane protein)
- PTPRG (protein tyrosine phosphatase receptor type G)
- EXT1 (exostosin glycosyltransferase 1)
- MT2A (metallothionein 2A)
- KIAA1217 (KIAA1217)
- SDCCAG8 (SHH signaling and ciliogenesis regulator SDCCAG8)
- RPL35A (ribosomal protein L35a)
- RPS19 (ribosomal protein S19)
- CDH13 (cadherin 13)
- KCNMA1 (potassium calcium-activated channel subfamily M alpha 1)
- FOXP1 (forkhead box P1)
- KIAA1549L (KIAA1549 like)
- HMGA2 (high mobility group AT-hook 2)
- HDAC9 (histone deacetylase 9)
- KCNQ5 (potassium voltage-gated channel subfamily Q member 5)
- ANK3 (ankyrin 3)
- RPS3 (ribosomal protein S3)
- ENKUR (enkurin, TRPC channel interacting protein)
- SRGAP1 (SLIT-ROBO Rho GTPase activating protein 1)
- RPLP2 (ribosomal protein lateral stalk subunit P2)
- RPL23 (ribosomal protein L23)
- RPL31 (ribosomal protein L31)
- CDK6 (cyclin dependent kinase 6)
- GPC6 (glypican 6)
- RPS8 (ribosomal protein S8)
- RPS27A (ribosomal protein S27a)
- ZNF804A (zinc finger protein 804A)
- MACF1 (microtubule actin crosslinking factor 1)
- CALM1 (calmodulin 1)
- RPS13 (ribosomal protein S13)
- SBF2 (SET binding factor 2)
- RPL37A (ribosomal protein L37a)
- PTPRK (protein tyrosine phosphatase receptor type K)
- RPLP1 (ribosomal protein lateral stalk subunit P1)
- DST (dystonin)
- RPL19 (ribosomal protein L19)
- ASPH (aspartate beta-hydroxylase)
- RPL12 (ribosomal protein L12)
- CUX1 (cut like homeobox 1)
- RPS29 (ribosomal protein S29)
- CAVIN1 (caveolae associated protein 1)
- PDE4D (phosphodiesterase 4D)
- RPL34 (ribosomal protein L34)
- ALCAM (activated leukocyte cell adhesion molecule)
- C2CD2 (C2 calcium dependent domain containing 2)
- BPTF (bromodomain PHD finger transcription factor)
- LIMS1 (LIM zinc finger domain containing 1)
- AEBP2 (AE binding protein 2)
- ZBTB20 (zinc finger and BTB domain containing 20)
- DOCK4 (dedicator of cytokinesis 4)
- LRRFIP1 (LRR binding FLII interacting protein 1)
- EIF4G3 (eukaryotic translation initiation factor 4 gamma 3)
- EIF1 (eukaryotic translation initiation factor 1)
- HSPA5 (heat shock protein family A (Hsp70) member 5)
- RPS24 (ribosomal protein S24)
- SUPT3H (SPT3 homolog, SAGA and STAGA complex component)
- RPL36 (ribosomal protein L36)
- SMURF2 (SMAD specific E3 ubiquitin protein ligase 2)
- RPL38 (ribosomal protein L38)
- NALF1 (NALCN channel auxiliary factor 1)
- ZCCHC7 (zinc finger CCHC-type containing 7)
- RPS25 (ribosomal protein S25)
- SIPA1L1 (signal induced proliferation associated 1 like 1)
- BRIP1 (BRCA1 interacting DNA helicase 1)
- RPL26 (ribosomal protein L26)
- IMMP2L (inner mitochondrial membrane peptidase subunit 2)
- FMN1 (formin 1)
- RPS23 (ribosomal protein S23)
- RAI14 (retinoic acid induced 14)
- IFI16 (interferon gamma inducible protein 16)
- VCL (vinculin)
- RPL7A (ribosomal protein L7a)
- RPL37 (ribosomal protein L37)
- RPL11 (ribosomal protein L11)
- CDC42BPA (CDC42 binding protein kinase alpha)
- RPS14 (ribosomal protein S14)
- NAV1 (neuron navigator 1)
- RBMS3 (RNA binding motif single stranded interacting protein 3)
- RPL9 (ribosomal protein L9)
- NAV3 (neuron navigator 3)
- MSR1 (macrophage scavenger receptor 1)
- TAS2R14 (taste 2 receptor member 14)
- NETO1 (neuropilin and tolloid like 1)
